RRP8
Homo sapiens, CM4AI KOLF21J CRISPRi Gene Perturbation Atlas, Harmonizome

Up-regulated genes (204):
ACADL, ACKR3, ACSM4, ADGRG1, AFG3L2, AGR3, AICDA, AK9, AKR7A3, ALPG, AMER3, AQP1, AQP5, ARGFX, ASB12, ASCL2, ASCL5, ATP13A5, BRMS1, C17orf114, C5AR2, C9, CACNA1S, CALHM1, CAMK2A,
CAMK2B, CAPSL, CCDC17, CCDC90B, CCN5, CCR3, CD177, CD300A, CD300LD, CD6, CDC42EP4, CDK2, CDKN2C, CELA3A, CELF3, CHAT, CIDEA, CIMIP2B, CLEC14A, CMPK2, COL17A1, CPA2, CPA3, CPHXL, CPSF4L,
CTAGE4, DAXX, DCAF8L2, DEFB109B, DLK2, DMTN, DRC7, DYNLRB2, EFCAB3, ELAPOR1, FGFBP2, FLII, FOXD1, FUT6, FXYD4, GARIN1A, GARIN6, GCNT3, GFI1B, GNPAT, GOLGA6B, GOLGA8T, GPR12, GPR149, GPR3,
GRP, GSTM5, GSTT4, GUCA1C, GVQW3, HBE1, HBZ, HES5, HK3, HLA-DPA1, HLX, HMX3, HNRNPH2, HSPB9, HTR1B, INSYN1, ITGAL, KDM5C, KIF23, KLK5, LOC112694756, LPAR5, LPIN1, LRCOL1, MAGEB3,
MARS2, MEOX1, MMP12, MRPL35, MS4A15, MUC17, MUC21, MUL1, NHERF4, NKX2-4, NKX6-1, NOMO3, NT5C1A, NUPR1, OOSP1, OR51B2, OR51M1, OVOL3, P2RX2, PARP8, PCDHA10, PCDHAC1, PCDHB2, PCDHGB1, PCDHGB7,
PHF19, PLA1A, PLEKHB2, PLGLB2, POU3F2, POU4F1, PPP2R2C, PRDM1, PRR35, PRSS50, PSMD12, PSORS1C1, PTH1R, PTPN22, PXDC1, QPCT, RDH16, RFPL3, RS1, S100G, SCNN1B, SENP3, SERPINB4, SHLD1, SLC22A25,
SLC26A4, SLC6A7, SLC7A13, SLC9A3, SLC9C2, SLITRK6, SMC1B, SOD3, SPDEF, SPINK13, SPINT2, SPMIP1, SQOR, STMN4, STS, SUN1, TACR2, TAS2R1, TAS2R13, TCAP, TESPA1, TEX13B, TEX36, TEX48, TEX55,
TGFB3, TGM1, THTPA, TMEM191C, TMEM212, TMEM276-ZFTRAF1, TMEM71, TMPRSS13, TMPRSS15, TMPRSS4, TP53, TPRX1, TPSD1, TRIM74, TSR2, TUBB8, UBE2H, UGT2B17, UGT2B4, USP26, VN1R2, WFDC1, XKR3, YJU2B, ZBTB33,
ZIM2, ZNF202, ZNF451, ZNF705D
